Organism: Homo sapiens
Source: Enrichr library HDSigDB Human 2021
Set type: gene signatures collected for Huntington's disease research
Resource: https://www.hdinhd.org/

Genes (747):
FOXG1, SLITRK2, PTGS1, CYP1B1, CNTNAP4, CPNE5, SLC14A1, ST8SIA2, ROBO3, MICAL2, ALDH1A2, ZFHX4, ST3GAL1, HS3ST2, DCDC2, FRMD7, FMO4, UNC13C, SHOX2, MYO10, SPOCK1, MYO5B, BMP6, HACD4, SLC22A2,
STARD8, SLC17A7, PRDM16-DT, RREB1, GRM3, C3AR1, CD53, CACNG2, VGF, PTPRN, MEF2C, NPAS1, SSC5D, APOBEC3F, SLC39A8, STAT6, FEZF2, TBXAS1, ARID4A, MYL6B, PF4V1, ATP2B3, EVA1C, FGD2, CNTNAP3B,
GRAP, OPRM1, CFHR4, SOD3, CKMT1A, NEUROD2, PIRT, GGT5, IL1RAPL2, SATB2, CNTN4, GDF5, DRAXIN, ALX1, C4B_2, RASGRP1, VAV1, L3MBTL4, SLC1A3, ADRB2, LAPTM5, ITGA11, SLC16A11, PLCD3, VIM,
EMP3, LNX1, MC5R, DMRT3, SHANK1, WFIKKN2, LRCH4, ADGRE1, CAMKV, FKBP1B, TM4SF1, MAP3K8, EMX2OS, MIR483, CYTH4, NPY1R, SULT1A2, GOLGA7B, GPRC5C, EVA1A, LYPD6B, CNTNAP3C, MYO18B, SLC6A12, COL4A1,
DPP4, ANXA4, APOBEC3H, FSTL5, DYSF, PCP4, TMPRSS7, LMX1A, NEDD9, TMEM37, SERPINF1, CMBL, HTR1F, MET, VWC2L, KCNG1, SLFN12, WDFY4, GPNMB, C1QA, RIPOR3, OMD, SLC6A19, PREX2, ADGB,
TMEM179, NPAS2, KCNIP2, SRRM4, MARCHF4, TRNP1, DLX6-AS1, ZCCHC12, CYP26B1, MPEG1, PDE3A, APOBEC3G, CORO2A, CLSTN1, SLC6A17, QPRT, ARHGAP25, ARHGAP30, RASL11A, TFR2, IGF2, CRHBP, GRIA2, ST8SIA6, NHLH2,
CLU, TRIM63, ADGRE5, SLC6A13, GGN, EMX1, EYA1, SERPIND1, DCT, SLC24A4, ZIC4, OPTC, DYNC1I1, RAG1, GALNT9, EGR3, PTGDR, ANXA3, FAM163B, CCBE1, ITIH2, F13A1, ITGA1, SRPX2, GPR149,
SLC9B2, RAB3IL1, LAMA1, ANGPTL2, TRPC4, PYROXD2, ZCCHC18, NRSN1, RCAN2, NRN1, EPYC, MAF, SLC22A8, HRH3, NCF1C, EGFR, EFNA5, PDZPH1P, SLFN12L, PLA2G3, SLC47A1, LHX6, IGFBP2, PLSCR1, C1QTNF4,
CHST7, MGAT4C, SLC27A1, PDK2, SPACA1, TFAP2A, ADGRE2, ACE, ALDH1L1, ARHGAP45, TSPO, CNTN5, UNC5D, SSTR2, DNAH2, HRC, ADAMTS19, TUBA1A, KLHDC7A, AMPD3, ST6GALNAC5, DLX6, CH25H, UBA1, CPNE4,
DLX1, RTL9, AQP1, CHRM3, DMRTB1, SLC5A5, HBA2, LRRK1, LRATD1, MEIS2, P2RY13, PGM5, PIK3AP1, SV2C, SYPL2, XPNPEP2, COL4A2, NRIP3, CFHR3, ATP13A4, HEPH, TUBB3, LAMC3, SIX3, BDH2,
S1PR1, PKDREJ, TBX18, RLBP1, CACNA2D1, KCNH7, AGBL1, ALAS1, CA13, LMNTD1, NXPH3, FLVCR2, ITGB5, BST2, DIRAS2, MOXD1, AOX3P, ASPG, KIAA0319, CAMK2A, OGN, CNTNAP5, PLPPR5, SCUBE2, GRM2,
C1QTNF7, CLDN10, IFIT1, CCND2, SHANK2, EZR, FOXQ1, TRPM6, CPED1, AOX1, ADORA2B, ENPEP, ADRA2A, IGFBPL1, P2RX6, S100A3, VSTM4, PTPRN2, IL13RA2, CYB561, RIN3, OSER1, PANTR1, RGS4, DLGAP2,
SLCO1C1, FAM180A, CXXC1, KCNH1, CDH7, SOX1, TGM2, CRABP2, LPAR4, LSR, CNPY1, ATP1B1, DCLK1, FILIP1, NTSR1, TMEM196, GRM1, CCN3, ARX, ADCY1, MYO16, TYROBP, INSRR, RAB20, RNF180,
CKMT1B, EPHA6, NCKAP1L, HMGCS2, INSYN2A, EDN3, HCAR1, ACOT12, ANGPTL4, ADCYAP1, TMPRSS3, VSNL1, RTN4RL1, SOX1-OT, FCRL2, NCS1, NKAIN3, BCO2, MC4R, PHEX, PPARA, PRELP, AIFM3, OASL2P, FGL2,
ZNF385B, GCNT4, GPR12, ABCA1, LMOD1, SULT1A1, VTN, INPP5D, NR2E1, IL34, SPATA25, MAPK4, ALX3, MIR340, MUSK, FILIP1L, RXFP1, LBH, TFCP2L1, SLC47A2, KCNK10, RYR1, LYPD6, ADAMTSL3, P2RY1,
DMRTA2, ZIC2, SLC18A2, ENG, ALX4, BUB1B-PAK6, RANBP3L, BMP15, HBB, COCH, MAPK12, CELF2, DIO2, GDA, FCGRT, FOXF2, APOBEC3B, SP8, TUBA1B, PALMD, EMID1, GRAPL, UBL4B, GXYLT2, ACSBG1,
SRGN, MRC1, CNTNAP3, PAK6, FAT4, GPR158, MLIP, PRDM6, MPPED1, GCGR, GASK1A, STMN2, RGS5, SPTBN5, WDR86, SPARCL1, EFCAB6, C1QB, PTK2B, SLC1A5, AMOT, WNT4, KCNC4, HBA1, NR4A2,
SPO11, FAM107A, RBMS3, ASPHD1, SCN3B, MRGPRF, MIMS2, FCGR2B, NEUROD6, CSDC2, COXFA4L2, PDGFB, ERICH2, FZD6, GJB6, VGLL3, FOXD1, HAPLN1, NPR3, AFG1L, RORB, NCF1, EYA4, NPTX2, SLC26A7,
FMO1, RPGRIP1, ACTN2, SULT1A4, CPT1A, BSG, SIX2, BGN, PTGDS, CUBN, CCDC85A, DOCK2, MST1R, IKZF1, ANPEP, GAD2, LPP, TNFAIP8, HBD, SLC16A12, TFAP2B, DDN, DUSP29, ACKR3, FCGR2C,
WNT5A, ADAP2, NFAM1, ARK2C, GLI3, DDR2, FSTL4, MAP3K9, FOLH1B, WNT9A, PLXND1, IL13RA1, SP9, DMGDH, RGS6, PTPRC, LOX, SULT1A3, LPO, NYAP2, FZD10-AS1, TJP3, EDNRB, HCLS1, APOBEC1,
SPHK1, IGHM, ALDH1A1, CTSS, GJB2, RASGRF1, PLTP, NPHS2, C1QC, SH3TC1, UGDH, COL13A1, FIBIN, NKX2-1, ZNF217, PCSK5, NPY, PLA2G5, NRGN, GUCY1B2, IFNAR1, SYT1, C2, NECAB1, KIAA1671,
CD1D, DDR1, ACKR2, EPB41L4A, TMEM204, PERP, ISYNA1, PLSCR4, APOBEC3D, SYT4, EMX2, SLC13A4, COL19A1, ITIH5, RGL3, ABCA4, PEAR1, THY1, GRIN2B, IQCJ, CALB1, CARD6, FAM181A, STUM, LZTS1,
GJA1, HTRA1, KCNK6, SHISA3, IFIT1B, ALOX5AP, PLCE1, ACSS3, EDAR, LYZ, LHX2, CPNE6, PHLDB2, ARHGEF5, ZIC5, RAB26, EPAS1, CX3CR1, ARHGDIB, PARP14, TNFRSF19, PDGFRB, C1QTNF1, MEN1, FOXC1,
CD33, CCDC177, FAT2, MLC1, RTN4R, OSMR, CFH, LY86, PDE5A, GABRA5, SLC13A3, CTSC, CALHM5, DPYD, CNTN1, INPP4B, BNC2, CRYM, C4A, ABLIM1, TBCEL, TBR1, LEPR, PANX2, ISLR2,
CRB2, PF4, SEL1L3, KIAA1217, GPR26, TSHR, SLC67A1, PLD4, TNFAIP2, SYNDIG1L, SH2D3C, TSGA13, INSM1, IGF2-AS, SLC6A7, SLC6A20, LANCL3, STON1-GTF2A1L, KCNJ16, DACT2, CTSH, CITED4, ANKRD45, TNFRSF11A, P2RY12,
SYNPO, SLC22A6, PHYHIP, NCF1B, TXLNB, KCNIP4, CFAP52, PGM2L1, OSTF1, GSX2, PDYN, PMEL, TMEM200C, KREMEN1, SIGLEC6, VSTM2L, RAP1GAP2, ACAA2, SLC66A3, CSF1R, TRIM66, PRRX2, HSPB8, ADAM5, CCK,
CPZ, TIAM2, GRIN2A, FRK, DOC2B, RYR2, ACKR5, ICAM5, NOX4, SFRP4, LIX1, KCNJ6, ASGR1, TRIP10, TACR3, VAMP5, HPGDS, KCNH3, DLX2, GRIN2C, HELT, TBX15, GPR34, ANGPT2, VCAM1,
MMP14, IGF2BP3, MARCHF1, SLC16A4, MAL2, STAB1, CXCL12, GPC5, HS3ST4, NTN5, SLFN11, NWD1, HSPA12A, DAPP1, CHL1, CFAP54, MPZL2, IL22, PITPNM3, SNCAIP, FCGR2A, ITPKA, CCN2, GPR88, FRRS1,
ANO2, SMAD6, HEYL, C4B, STON1, TVP23A, EXOC3L4, PARP3, ABCC6, SLFN13, ANGPTL1, NANOS1, NDNF, COL7A1, KCNN4, IPCEF1, ASIP, NWD2, POU3F3, SYT5, GLCE, NEUROD1, FMOD, CLMP, VAX1,
DAB2, MSX1, SOX9, SIDT1, OTX1, RIPPLY2, SCN11A, SCEL, NID2, FXYD5, PIK3CG, SLC25A34, ELAPOR1, CLVS2, SPHKAP, COLEC12, LRRC32, ADAMTS3, MYOF, PLA2G4E, MYO1F, FOLH1

Gene list: Genes Up-Regulated In Brain Vs Spinal Cord Derived OPCs From P7 Mice PMID30078729
Study: PMID:30078729
